# BRD-A15415227_-666_HT29_6.0_h_10.0_um

Organism: Homo sapiens
Source: Harmonizome dataset LINCS L1000 CMAP Signatures of Differentially Expressed Genes for Small Molecules
Set type: small molecule perturbation
Association: gene-small molecule associations by differential expression of gene following small molecule perturbation
Measurement: gene expression by L1000 assay

Increased expression (44):
- 1060P11.3
- ACSL1 (acyl-CoA synthetase long chain family member 1)
- ADO (2-aminoethanethiol dioxygenase)
- ALDH1A1 (aldehyde dehydrogenase 1 family member A1)
- ANXA10 (annexin A10)
- C6orf62 (chromosome 6 open reading frame 62)
- CEBPA (CCAAT enhancer binding protein alpha)
- CSTA (cystatin A)
- CYP1B1 (cytochrome P450 family 1 subfamily B member 1)
- DUSP1 (dual specificity phosphatase 1)
- ELOVL6 (ELOVL fatty acid elongase 6)
- EREG (epiregulin)
- EXOSC4 (exosome component 4)
- F2RL1 (F2R like trypsin receptor 1)
- F5 (coagulation factor V)
- FABP5 (fatty acid binding protein 5)
- FOS (Fos proto-oncogene, AP-1 transcription factor subunit)
- FUCA1 (alpha-L-fucosidase 1)
- FYB1 (FYN binding protein 1)
- HMOX1 (heme oxygenase 1)
- IL1R2 (interleukin 1 receptor type 2)
- KLF4 (KLF transcription factor 4)
- KRT7 (keratin 7)
- MAGEA3 (MAGE family member A3)
- MAGEA6 (MAGE family member A6)
- ME1 (malic enzyme 1)
- ME2 (malic enzyme 2)
- MICAL2 (microtubule associated monooxygenase, calponin and LIM domain containing 2)
- MT1X (metallothionein 1X)
- MT2A (metallothionein 2A)
- OXSR1 (oxidative stress responsive kinase 1)
- PCSK6 (proprotein convertase subtilisin/kexin type 6)
- PPA1 (inorganic pyrophosphatase 1)
- PRDX4 (peroxiredoxin 4)
- RARRES1 (retinoic acid receptor responder 1)
- RFK (riboflavin kinase)
- SELL (selectin L)
- SLC1A1 (solute carrier family 1 member 1)
- SLC2A5 (solute carrier family 2 member 5)
- SMAD1 (SMAD family member 1)
- TLCD3A (TLC domain containing 3A)
- TLE1 (TLE family member 1, transcriptional corepressor)
- TLR4 (toll like receptor 4)
- TSC22D1 (TSC22 domain family member 1)

Decreased expression (49):
- A2M (alpha-2-macroglobulin)
- ACTG2 (actin gamma 2, smooth muscle)
- ALOX5 (arachidonate 5-lipoxygenase)
- CAST (calpastatin)
- CCNF (cyclin F)
- CD200 (CD200 molecule)
- CHRDL1 (chordin like 1)
- CLEC2B (C-type lectin domain family 2 member B)
- COLEC12 (collectin subfamily member 12)
- CRABP1 (cellular retinoic acid binding protein 1)
- CYP4B1 (cytochrome P450 family 4 subfamily B member 1)
- DUSP4 (dual specificity phosphatase 4)
- ERBB4 (erb-b2 receptor tyrosine kinase 4)
- FABP4 (fatty acid binding protein 4)
- FARP1 (FERM, ARH/RhoGEF and pleckstrin domain protein 1)
- FBN2 (fibrillin 2)
- GREM1 (gremlin 1, DAN family BMP antagonist)
- H2BC8 (H2B clustered histone 8)
- H4C3 (H4 clustered histone 3)
- HLA-DPA1 (major histocompatibility complex, class II, DP alpha 1)
- HOPX (HOP homeobox)
- IDO1 (indoleamine 2,3-dioxygenase 1)
- MEIS2 (Meis homeobox 2)
- MGP (matrix Gla protein)
- MID1 (midline 1)
- MSN (moesin)
- NID1 (nidogen 1)
- PBX3 (PBX homeobox 3)
- PDE4B (phosphodiesterase 4B)
- PEG10 (paternally expressed 10)
- PERP (p53 apoptosis effector related to PMP22)
- PLCB1 (phospholipase C beta 1)
- RGCC (regulator of cell cycle)
- RGS2 (regulator of G protein signaling 2)
- RPS4Y1 (ribosomal protein S4 Y-linked 1)
- SERPINB2 (serpin family B member 2)
- SFRP1 (secreted frizzled related protein 1)
- SFTPB (surfactant protein B)
- SLC24A3 (solute carrier family 24 member 3)
- STAG2 (STAG2 cohesin complex component)
- STC1 (stanniocalcin 1)
- TFF3 (trefoil factor 3)
- TMSB15A (thymosin beta 15A)
- TPBG (trophoblast glycoprotein)
- TUSC3 (tumor suppressor candidate 3)
- TWIST1 (twist family bHLH transcription factor 1)
- VCAN (versican)
- VIM (vimentin)
- WNT5A (Wnt family member 5A)
